# AA-74-OG49_0.1uM

Organism: Homo sapiens
Source: Harmonizome dataset NIBR DRUG-seq U2OS MoA Box Gene Expression Profiles
Set type: drug perturbation
Association: gene-drug perturbation associations by differential expression of gene following drug perturbation
Measurement: gene expression by RNA-seq

Dose=0.1uM, Aminoglutethimide, Antiglucocorticoids;Aromatase Inhibitors targeting CYP11A1, CYP19A1, NR3C1 (Novartis, 2145)

Increased expression (18):
MT1E RPS2 MT2A PPP1R14B FTL TXNRD2 SELENOW CLIC1 MDH2 RHOG TNFRSF12A SH3BGRL3 RSL24D1 RANBP1 RNASE1 PFN1 MRPL13 EIF1

Decreased expression (8):
- TPM1 (tropomyosin 1)
- GSN (gelsolin)
- CXCL14 (C-X-C motif chemokine ligand 14)
- KRT75 (keratin 75)
- CTSB (cathepsin B)
- ANAPC11 (anaphase promoting complex subunit 11)
- ENC1 (ectodermal-neural cortex 1)
- RPL32 (ribosomal protein L32)

Link: https://pubchem.ncbi.nlm.nih.gov/compound/2145
